Set: CPC008 VCAP 6H-kuc104545n-10.0
Species: Homo sapiens
Database: Enrichr library LINCS L1000 Chem Pert
Set type: genes differentially expressed after treatment with a drug or compound
Resource: https://clue.io/

Up-regulated or higher (22):
- AKR1C1 (aldo-keto reductase family 1 member C1)
- APRT (adenine phosphoribosyltransferase)
- ARHGAP35 (Rho GTPase activating protein 35)
- B9D2 (B9 domain containing 2)
- BATF (basic leucine zipper ATF-like transcription factor)
- CA12 (carbonic anhydrase 12)
- CASP10 (caspase 10)
- CBFA2T2 (CBFA2/RUNX1 partner transcriptional co-repressor 2)
- CHRDL1 (chordin like 1)
- CPOX (coproporphyrinogen oxidase)
- CREM (cAMP responsive element modulator)
- DSG2 (desmoglein 2)
- EP400 (E1A binding protein p400)
- ERC2-IT1 (ERC2 intronic transcript 1)
- GNB5 (G protein subunit beta 5)
- IDH2 (isocitrate dehydrogenase (NADP(+)) 2)
- MYDGF (myeloid derived growth factor)
- NAXD (NAD(P)HX dehydratase)
- NOTCH1 (notch receptor 1)
- NTRK2 (neurotrophic receptor tyrosine kinase 2)
- PVR (PVR cell adhesion molecule)
- SOX11 (SRY-box transcription factor 11)

Down-regulated or lower (18):
- ADRA1A (adrenoceptor alpha 1A)
- ASCL1 (achaete-scute family bHLH transcription factor 1)
- BCAR3 (BCAR3 adaptor protein, NSP family member)
- CA5BP1 (carbonic anhydrase 5B pseudogene 1)
- CALCRL (calcitonin receptor like receptor)
- CCKBR (cholecystokinin B receptor)
- CDKN2A (cyclin dependent kinase inhibitor 2A)
- CHN2 (chimerin 2)
- CTSS (cathepsin S)
- CTSZ (cathepsin Z)
- DPY19L2P2 (DPY19L2 pseudogene 2)
- GNG5 (G protein subunit gamma 5)
- IL16 (interleukin 16)
- MSX1 (msh homeobox 1)
- PAGR1 (PAXIP1 associated glutamate rich protein 1)
- PMS2P5 (PMS1 homolog 2, mismatch repair system component pseudogene 5)
- TRIB3 (tribbles pseudokinase 3)
- WASHC3 (WASH complex subunit 3)
